# ATF6 KO MOUSE GSE35651 CREEDSID GENE 2662

Organism: Mus musculus
Source: Enrichr library TF Perturbations Followed by Expression
Set type: genes differentially expressed after knockdown, knockout, mutation or overexpression of the named gene
Resource: http://www.ncbi.nlm.nih.gov/geo/

Up-regulated or higher (179):
Ackr1 Actl7b Adamts15 Adamts4 Adamtsl4 Adgrf1 Aebp1 Ahdc1 Aicda Aldh1a3 Anpep Aqp5 Areg Atn1 Atp10b Atp12a Atp1b2 Bach1 Bcat1 Bcl3 Bcl9l Brd4 C3 C4b C6
Casp14 Ccl19 Ccl24 Ccl8 Ccnd2 Ccnt1 Ccr3 Ccr7 Cd300ld Cd5l Cd74 Cdh13 Cemip Ch25h Chac1 Chrdl2 Chst12 Clec10a Clip3 Clu Cma1 Cmip Col1a1 Col4a1 Cpa3
Cpm Cpxm1 Creb3l2 Csdc2 Csf1r CSF2RBP1 Cst7 Cxcl5 Cyp26b1 Dnajb3 Dnase1l3 Dnm1 Egr1 Egr2 Ehd3 Lbp Eln Emilin2 F10 Fbn2 Fcer1a Fcmr Flt4 Fn1 Folr2
Fosb Fosl1 Foxn1 Foxp4 Furin Fxyd4 Gapt Gfod1 Gfpt2 Glis1 Gpnmb Gprc5a Grn Gzmb Has1 Hoxd10 Hoxd11 Hoxd13 Hp Hspb6 Igfbp4 Igfbp5 Il11 Il13ra2 Il2rg
Il6 Inhba Itga5 Kcna1 Kcnj16 Kdm6b Krt36 Lag3 Lama1 Laptm5 Lars2 Lrg1 Lrrc25 Man1c1 Mgp Mmp3 Mrgprf Mtss2 Napsa Nfe2 Nfil3 Nfix Arc Npy Osr1
Padi4 Pag1 Pdcd1lg2 Phlda1 Phlda2 Pi16 Pigt Pitx1 Pla2g4f Plec Plppr2 Pltp Pmepa1 Pyy Rasl11a Rassf5 Rftn1 Rgma RNA28S5 Rnf183 S100a8 S100a9 Scn1b Sfrp2 Sh3kbp1
Sik1 Sipa1l3 Slc15a3 Slc28a3 Slc60a1 Slc7a11 Slc7a5 Slpi Socs3 Sod3 Sostdc1 Spint2 Spry4 Ssh1 Sult1e1 Svopl Syt10 Syt8 Tcf7l1 Tgfb1 Tgm1 Tgm3 Timp2 Tnnt2 Tnrc18
Trim55 Unc45b Upk3b Vsig1

Down-regulated or lower (187):
A4gnt Aadac Abca12 Acd Acox2 Actl7a Adam18 Adgrg5 Afm Agtr2 Ambp Ankk1 Ankle1 Arg2 Arhgef39 Aspg Aspm Atf6 Aurkc Avp Azgp1 B4galnt4 Bhmt Catsper4 Ccdc18
Ccdc85a Ccna1 Ccne2 Cdkn3 Cdo1 Cdx2 Cenpp Cenpw Ces5a Cfap61 Chek1 Chrna4 Ckap2 Cldn2 Clvs2 Cntd1 Colec10 Ctrc Cpn1 Dbp Ddx43 Depdc1a Dlx5 Dmrta1 Dnai3
Dpp10 Dpyd Dscc1 Eda2r Efcab11 Epha6 Erich5 Esco2 F2 Fabp1 Fabp2 Fads6 Fbp1 Frmd3 Fut9 Fzd9 Gas5 Gata4 Ghrhr Gpr156 Gpr22 Greb1 Greb1l Grip1 Grip2
Gys2 Hells Hes3 Hes7 Hkdc1 Hmgcs2 Hmmr Hs3st4 Hsd17b13 Hsd3b2 Htr1d Htr2c Il12rb2 Kcne2 Kcnh3 Kif11 Kif12 Kif18a Kif20b Kiss1 Knl1 Krt75 Lgr5 Lilra5 Lrat
Lrriq3 Mad2l1 Mis18bp1 Mlxipl Mmp7 Ms4a5 Mx1 Myl7 Nags Nanos3 Neil3 Nkpd1 Nkx2-5 Nox1 Npc1l1 Nr1d2 Nr2e3 Nrg4 Nts Nusap1 Nxpe2 Otc Mia Ovgp1 Padi6
Pax7 Pbk Pdzd7 Pimreg Pla2g4c Plet1 Pof1b Polq Prap1 Prkg2 Prlr Prss58 Psca Psrc1 Rad51ap1 Reg3g Rln1 Rnf151 Rnf32 Rps6ka6 Sds Scgb2b2 Sct Serpinb11 Sp5
Shcbp1 Shh Six2 Slc12a2 Slc13a1 Slc22a6 Slc25a42 Slc27a2 Slc3a1 Slc47a1 Slc51a Snhg5 Sntg1 Sp7 Sptssb Sstr1 St8sia2 Sult1a1 SULT1D1P Tas1r2 Tas1r3 Tbx15 Tcap Tdo2 Tekt1
Tesmin Tex9 Tff2 Tmed6 Tmigd1 Tpd52l1 Ttk Ttc21a Ubqln3 Urad Vsig2 Wfdc5

Study: GSE35651
